# CPC018 MCF7 6H-cyclosporin a-10.0

Organism: Homo sapiens
Source: Enrichr library LINCS L1000 Chem Pert
Set type: genes differentially expressed after treatment with a drug or compound
Resource: https://clue.io/

Up-regulated or higher (168):
ACLY, ACP2, ACTN2, ADAM10, ADAMTS7, ADCY2, ADD3, ADH5, ADRA1A, AKR1C2, ALOX15, ANP32A, APBA1, APEH, APMAP, APOE, APOL5, ARHGAP33, ARID4B, ARID5A, ARIH1, ASB4, ASRGL1, ATP11A, ATP11B,
ATP6V0E1, ATPAF2, AVP, B3GALT4, B9D2, BAZ2A, BCAT2, BCKDK, BCL10, BMP10, BTF3P11, BUB1, C1orf35, C2CD5, C5, CACNG4, CALM1, CALM3, CASP10, CAV2, CBLL1, CCDC144A, CCL25, CD40, CDC20,
CDH3, CDHR1, CDKL1, CEP76, CFAP410, CGREF1, CHEK1, CHRNA9, CHST5, CLDN15, CLDN7, CNTN1, COLGALT2, COPZ2, CORT, CPN2, CPNE6, CRTAP, CYLD, CYP2J2, CZIB, DAB2, DENND2D, DENR, DLEC1,
DMP1, DMWD, DNMT3L, DR1, DRD2, DSG2, DTX3, DYNC2LI1, DYRK1A, EEF2, EFNB1, EIF1AY, ENSA, EP400, EPAS1, EPN2, EPOR, ERLIN1, EZH1, F10, FABP1, FAM234B, FAM3A, FBN1, FBXL12,
FDFT1, FGF21, FOXE1, FOXF1, FRS3, FSCN1, GAPDH, GDI2, GFAP, GGA2, GHRHR, GRID2, GUF1, GYS1, HCRTR2, HDAC1, HESX1, HMGN4, HSD17B11, HTR2C, IFNA2, IGF1R, IL22RA1, ITGA5, ITGA6,
LIMCH1, MAIP1, MAPKAPK5-AS1, MAU2, MBNL1, MCOLN1, MVB12B, NAXD, NOL3, NOTCH1, NR0B2, OSER1, PATJ, PAX8, PDLIM1, PKP3, PLS1, POLE2, PRKAG2, PTK2B, RASGRF1, RFC2, RPA2, RRP8, SDHAF3,
SLC25A13, SLC27A3, SMNDC1, SNCA, SPACA9, SSBP2, STX1A, TIGAR, TM4SF1, TMEM106C, TMEM39B, TRAPPC11, TRIM13, TRIM2, TRMO, UBE2C, UBQLN2, YJU2

Down-regulated or lower (38):
AMD1, ATP6V0C, ZNHIT2, ZNF783, CAPRIN1, ANKRA2, CNTNAP2, ASGR1, IFT74, LIPA, DDX4, ZNF862, CHML, GRIN1, KIFBP, ALDOA, HFE, GULP1, ZNF787, CCNC, ANK1, NRG1, ZNHIT3, ANAPC5, ZNF79,
TUBB6, IL1R1, CTNNAL1, DPY19L2P2, GRM7, FAM120A, ZNHIT6, PLCB3, CAPNS1, LINC01565, ADAMTS2, APOA1, SYNRG
